Gene set: Adaptations Underlie Vulnerabilities Chemoresistant GSE111920 3
Species: Homo sapiens
Database: Enrichr library RNAseq Automatic GEO Signatures Human
Study: GSE111920
Set type: genes differentially expressed between conditions of a GEO RNA-seq study

Up-regulated or higher (249):
AC011043.1, ACOT1, ACSL6, ADAMTS6, ADAMTS9, ADPGK, AKR1C1, ALDH7A1, ANXA8, ANXA8L1, AOPEP, AOX1, APOBEC3B, ARHGAP11A, ARHGAP18, ARL9, ARMCX2, ARPC1A, ATP5MC3, ATP5MF, ATP8B4, BAIAP2L1, BAZ1B, BHMT2, BMP5,
BMPER, BRD8, BST2, BUD23, CA12, CACNB4, CARD6, CASP10, CAT, CCDC150P1, CCDC181, CCDC80, CD163L1, CDCA2, CDH11, CEP152, CHI3L2, CHRNA3, CIART, CIT, CKMT1A, CKMT1B, CKS2, CLMP, CNTNAP2,
COX5A, COX7C, COXFA4, CPAP, CPXM2, CSF3, CSPG4, CSRP2, CXCL1, CXCL14, CXCL5, CXCL6, DAND5, DAW1, DEPDC1B, DHFR, DLX6, DNAJB1, DNAJC22, DOCK10, EFEMP1, EGFL6, EHD4, EIF4H, ELL2,
ENOX1, EPB41L3, ERCC3, ERCC6L, ETFA, FAM111A, FAM53C, FASTKD5, FBN2, FBXO22, FEM1C, FHIP1A, FLI1, FLVCR1, GASK1B, GLIPR1, GLIS3, GPR176, GPRC5B, H2BC1, HAUS8, HSD11B1, HSD17B4, HSPA8, HTRA3,
IDH3A, IL24, IMP3, IMP4, INPP1, INTS10, IPPK, IRAK3, ITGB8, IWS1, KCND2, KIF20A, KIF23, KIF5A, KIF7, LAIR1, LANCL3, LATS2, LBH, LMTK2, LYPD6, MACROH2A1, MARCHF3, MCCC2, MFAP1,
MMP14, MRM2, MRPL34, MRPS27, MT1A, MYO10, MYOCD, MYPN, NAV3, NDUFB3, NEDD9, NEIL2, NFATC4, NFKBIZ, NID2, NPTN, NPTX1, NR4A2, NUSAP1, OFCC1, OIP5, OLR1, P4HA2, PAQR5, PARP4,
PCDHB12, PCDHB13, PDGFRA, PGF, PHAX, PIK3R3, PITPNC1, PLEKHB2, PLK2, PLPP3, POLR2D, POLR3G, POMZP3, POP7, PPIB, PPIC, PRDM6, PRSS3, PRTG, PTGS1, RAPGEF6, RASGRP1, RBM14, RCAN1, RND3,
RUNX3, S1PR3, SAA1, SAA2, SAA2-SAA4, SAA4, SAP130, SCN1A, SDR42E1, SEMA3C, SEMA6D, SERPINB2, SERPINB7, SERPINE1, SGK1, SH3TC2, SIN3A, SKIC8, SKP1, SLC22A4, SLC22A5, SLC25A12, SLC27A2, SLC39A10, SLFN11,
SNX1, SP6, SPATA13, SRP14, SSTR1, STEAP1, SYT11, TAOK3, TCEA3, TENM2, TEX11, TFPI2, TMC5, TMEM248, TMEM52B, TMTC2, TNFAIP6, TNFAIP8, TNFSF12-TNFSF13, TNIP3, TPM2, TRIM7, TUBA4A, TUBBP1, TYW1,
UGGT1, UQCRQ, VCAN, VDAC1, VMA22, VNN1, WDR33, ZC3HAV1L, ZCCHC10, ZIC3, ZKSCAN5, ZNF253, ZNF3, ZNF394, ZNF430, ZNF563, ZNF630, ZNF714, ZNF724, ZNF736, ZNF85, ZSCAN21, ZSCAN25, ZSWIM6

Down-regulated or lower (250):
CA13, TTC7B, ARMH3, OPTN, SERPINA1, EBF3, ZSCAN30, RGS9, PYGL, ERRFI1, TRIM59, ELK3, HMMR, STC2, ADGRG6, TPR, DNAJC6, SPX, MED10, WASHC2C, DUSP6, MAT2B, KRT8, SNX19, ALDH1L2,
MROH2B, DISC1, SP110, WBP1L, KIF1A, CYP4V2, OTUB2, DENND10, NALF1, OAS1, TNFSF4, LAMC2, ZNF239, IRX2, BCL11B, GAS7, MYO7A, TSHZ2, HSPBAP1, IL18, SLC6A15, ZNF135, ZNF429, PCDHAC1, TAFA5,
ZNF711, RASAL2, CDC42EP5, NCF2, PCDHB5, RPL5, MR1, S100A8, MORN4, GLI3, MSLN, RPL27A, N4BP2L1, PRDM13, TMEM268, HNF4G, RHBDD1, USP44, ZNF185, KIAA0040, GABRB3, ZNF419, MTRR, PAPPA2, HOXB7,
H4C9, PLA2G4C, TRIM25, TUNAR, ZCCHC18, NHSL2, HRK, NPC1, SHFL, POC1B, WARS1, TYRP1, NLGN4X, ALX1, COLGALT2, RNF157, C6orf62, STX8, ADAMTS2, AJAP1, CTNNA2, NUDCD2, IGF2BP2, ZFP28, DENND5A,
SP100, WNT5B, TLR3, THSD7A, TINCR, PLIN2, TRIM27, IFNA14, C19orf33, S100A10, C1RL, RPS17P11, PPP4R1L, SPATA7, FGFR2, CYRIA, ALOX5, LRATD1, SULF1, PTPN13, G0S2, SUN3, TTC3P1, EIF3F, IL6ST,
ZSCAN18, ATP10A, CNTNAP3B, UBA7, OOEP, DPP10, KRCC1, NIBAN1, DUSP5, LINC01556, ZNF548, PIM1, SEMA3A, SNHG32, SFMBT2, CA2, TINAGL1, PPIL6, SPIRE1, CXCL12, SP140, INA, GRB10, ANKRD29, QPCT,
KCNT2, CLINT1, SCG5, CEACAM1, INSYN2B, NAP1L2, ASTN1, PARP14, ZNF223, STK33, EVA1A, PEG3, ABHD3, AMDHD1, H1-1, DRC11, NT5C2, AC084219.2, SLU7, SUMF2, PSAT1, DNAI4, THG1L, SLFN5, BCL11A,
ERICH5, NSUN2, GUCY2C, CCNG1, KIFAP3, CNNM1, HKDC1, FBXO36, ATP2B1, CCN3, RPAIN, SLCO1B3, CTD-2138O14.1, TRIML1, VWDE, ANK2, CLSTN2, AK7, SALL1, NUP62CL, TRO, MAEL, BACE2, BTG1, TCP11L2,
RGS17, CNTN4, IFI44, B3GAT1, S100A9, CYLC1, SLC35F1, CLGN, HS6ST2, LINGO2, SH3BGRL, ITGA2, PELO, LXN, BTBD9, SLC15A4, TUB, ZNF536, CSAG2, SOX11, ALCAM, ENO2, DDX60, IFI44L, TNNC1,
EPAS1, TMEM41B, CCDC89, DMRT2, KIAA0408, B3GALNT1, SRPX2, GDF15, CHI3L1, ZNF880, EREG, TIMP3, LRATD2, GABRA5, SPHKAP, KLF11, MAP3K15, ZFP82, THYN1, TRIML2, AKIP1, PRKCE, RET, TES, IL31RA
